Organism: Homo sapiens
Source: KnockTF
Method: differential expression after knockdown or knockout of a transcription factor or cofactor; direction is not given

Most changed genes, in the source's order (500):
VXN, SRGAP3, PLXDC1, TRPM3, UACA, HEATR4, STAB2, JAML, ARHGEF38, PDE1C, TACC2, HOMER2, IL10, DNAH11, ADRA1D, LAMA2, PLS3, GREB1, DGKI, ATAD3C, C2orf72, FMN1, NHSL1, AKR1B10, KRT222,
GPR20, SNORA71B, ANO2, GAS7, SERINC4, PGM5, SGMS2, MFNG, POPDC2, RFPL1, HRH1, LILRA4, LRAT, CYP4F3, GBP3, LYPD5, SPATA21, CPLX2, ULK2, LOXL1, CNGA1, WWTR1, TMEM106A, OR2T8, PNLDC1,
ZIC1, CIMAP1B, PCNX2, SCARNA13, SLC4A11, PHOSPHO1, MSC, FABP5P3, MSRB3, ROS1, CHST15, C19orf38, AQP6, TDRD9, KLF17, BMP6, GALR2, TMPRSS11B, JAG1, NPAS2, PARVG, ARSI, MN1, STON1-GTF2A1L, TLX2,
HAP1, ITGB4, CNTNAP2, ADCY2, ADAMTSL3, CLCN1, ZNF470, PTPRE, GLRA3, TPRXL, SPRR2A, EFCAB5, LDB2, GFPT2, KIRREL3, ITGA6, CCNP, KCNH3, ANKS1B, ZNF682, TMEM132A, HSD17B7P2, ANKRD6, SNORA40, ZC3H11D,
RNF222, TRPV5, GTF2A1L, MTTP, LRGUK, LY75, CAGE1, SULT1C2, ABCC2, PTK6, SLC45A2, KIF4B, KCNT1, GNAT2, CACNA1B, EVPL, KBTBD11, ITPK1-AS1, ZNF540, CYP2A6, OR8G1, INSYN2B, USHBP1, FBXO16, SLC5A5,
SEMA3D, DAGLA, MYRIP, GGT5, SRPX2, FADS6, LRFN3, WDR64, FLVCR2, HHLA2, CHRNA2, SLC26A7, TMEM63C, PKHD1, ADARB2, NOX5, NTN1, FER1L4, SCN7A, S1PR3, PCDHGA11, NCAN, IL17REL, SGCB, KLF2,
KLRK1, PDZD4, TEX56P, AGAP2, VCAN, SCUBE2, PPP1R3C, RPLP0P2, NRP2, DCN, BEST4, COL10A1, TRIML2, INCA1, TRIM31, ARHGEF5, ANKK1, CDRT15, IL2RA, SNORA74A, SLC5A12, ALPK2, CDHR5, SYCE1, CALR3,
CATSPERE, GPX1, STK32A, TRIM29, DGKG, SNRPN, PRAP1, AP3B2, DNAH7, ST8SIA5, TMEM132B, PLEKHG4B, PPP1R3A, SCN3B, MOBP, CYP26C1, COL4A4, PITX3, NR4A3, SDS, TRIM72, SLC22A8, NAGS, LINC02908, LOC730102,
CIDEB, NRN1L, H2AC4, ANKAR, RAPSN, SIGLEC9, TEKT2, AFF2, FSTL5, RPL21P28, IDO2, CCDC110, ENKUR, DENND2A, LOC100128398, PROX2, CLDN22, CDKL5, APOBEC3H, RPPH1, CP, TEKT3, CLIP3, C8orf48, CCDC149,
FAM50B, CAMK2D, PVRIG, MEIG1, IHO1, LOC152225, OGN, TEDDM1, NACA4P, TRAF3IP3, SLC9A3, IFIT5, C3orf49, HTR3C, TMPRSS9, FAM138D, C1orf21, CYP1A1, KLHL35, ZSCAN23, MGAT5B, ALCAM, SCN8A, SEC14L2, VRTN,
SDK2, TRIM54, TMEM121, LOC153910, TBC1D16, KIAA1671, HSD17B3, WDR86, CPB2, CD274, CDH18, SERHL, ASIP, PLA2G4B, NDRG4, ABLIM1, ARHGEF17, SGCE, MATN3, SYT14, GRIK3, AR, POU5F1P4, RASSF2, MYBPC3,
MMP13, FBN2, GASK1A, LRRTM2, PLEKHA7, MAJIN, RIN3, ZNF423, ACP4, SPOCK1, ACOXL, CHRNB2, TRPV3, IL7R, SULF2, ZNF709, ABCA6, CD200R1, ADCY5, IL2RB, PRPS1L1, LGR6, PLEKHG6, MAGEA5P, DUSP15,
FCGR3A, TRIM15, ATP8A2, PDE6G, SMOC2, SOAT2, FAM167A, LRRC24, SIPA1L3, PALLD, CR1, TBC1D26, NTRK3, DAAM2, LIPA, KMO, MFSD2A, MYRF-AS1, ZFHX2, STRA6, PRKCE, COL25A1, ASCL1, TMEM59L, MMP9,
CLMN, ACSBG2, ITGA3, NRXN2, TMEM204, CXADR, DCST1, RRAGD, ADAMTS13, PEX39, SLC23A3, SHD, CCDC87, CTAGE9, PSD3, CABP7, LGSN, KCNJ10, PXT1, DLGAP2, FAM66B, CFHR1, LXN, NR3C2, FPR2,
BEST3, IRF5, KIAA0319, AMN, PCDHGB5, ESPNL, ABCA10, ENAH, FLJ21408, CNN3, LRRK2, RDH12, NCR1, FEV, GGNBP1, HOXD8, LMOD2, DRD4, CX3CR1, GJC3, GABRA2, YBX2, REPS2, CD101, HP,
GPR32, PALM2AKAP2, SPDEF, KCNC1, LRFN5, C11orf42, H3C7, TWIST1, METTL27, WDFY4, CYP2C8, KCNIP3, RBFOX3, PRSS30P, SEPTIN4, CYGB, NOX1, LHX3, NKAPL, LOC100422737, PRODH, PLA2G12B, GNGT1, MOV10L1, SYNPO,
ADAMTSL1, NOS1AP, C12orf75, P4HA3, ABCC3, NEU4, SOD3, WNT9B, AGRP, ZNF793, GJB5, NACA2, DNAJB7, TIPE3, TAS1R1, DUSP2, VWA5B2, CDH23, ACTA2, COL5A2, HAS3, NPY1R, NMB, MARVELD2, SFRP5,
CLVS1, GNRH2, PNPLA3, TMT1B, NCR3, ST6GALNAC3, KRT17, ADPRHL1, ANKRD20A4P, TTC23L, EBI3, CYTIP, SLC60A1, PDZD2, NAALADL2, RBPMS2, LDB3, KCNK15, XAF1, SLC25A48, CDH22, PRR15L, KLK7, ZNF667, IL12RB1,
PCSK5, ZNF773, C11orf16, PIWIL3, SLIT1, NOXO1, LTA, STRC, PPP3CA-DT, MTRNR2L3, IQSEC3, LPAR6, ADAM32, FAM169A, ZNF469, SMCR5, RPS6KA2, ABCC6, KCNA7, PAPPA2, SYNE1, A1CF, PEAK3, C10orf105, PAPOLB,
ABCA17P, OSCP1, ACTL8, PLB1, RNU11, CASC2, TNS4, IQCF3, LOC645434, STMN4, PCDHGA3, GAL3ST2, SCN5A, PLAC8L1, TSPAN10, NXN, SEMA3E, ANGPT2, FXYD1, ABCG2, OR2A7, SRCIN1, ZFP42, SLC4A8, GLIS3

Perturbed factor: NFE2L2 (DataSet_02_174)
